# prazosin

Organism: Homo sapiens
Source: DSigDB
Evidence: expression signature from Connectivity Map microarrays

Up in HL60 cells (1):
- IL24 (interleukin 24)

Up in MCF7 cells (3):
- LPIN1 (lipin 1)
- INSIG1 (insulin induced gene 1)
- S100A8 (S100 calcium binding protein A8)
